Gene list: Phenylephrine (hydrochloride)_HEC-1-A
Species: Homo sapiens
Database: Harmonizome dataset Tahoe Therapeutics Tahoe 100M Perturbation Atlas
Description: Phenylephrine (hydrochloride) perturbation in HEC-1-A cell line (Tahoe Therapeutics)
Set type: drug perturbation
Association: gene-drug perturbation associations by differential expression of gene following drug perturbation
Measurement: gene expression by RNA-seq

Increased expression (100):
TBL1XR1, APP, ZNF292, DCBLD2, TMSB4X, PPP2R2A, MATR3, FXR1, WAC, ACTR3, ANKRD10, KDM3A, RNF145, NPM1, CCNL1, NCKAP1, HNRNPU, AHNAK, USP9X, KMT2E, OGA, SLMAP, PGK1, KIF5B, NPEPPS,
CDC73, BHLHE40, ITGB1, DDX5, YWHAE, SLC25A36, EIF4A2, TOP2B, NR1D2, TNPO1, CTNNB1, ELF3, PUM1, AFDN, PDS5B, MKLN1, PTBP2, RBM39, RTN4, IPO7, SPOPL, RSL1D1, KDM6A, RAD23B, ZNF148,
PAWR, PPP2CA, PUM2, VAPA, NDFIP1, SET, CCNT2, RLF, HNRNPA2B1, USP3, RPL14, RANBP2, FUBP1, XPO1, TM9SF3, EEF1A1, CSDE1, WDR43, B2M, CCNY, FNBP1L, DDX3X, CAMTA1, NCOR1, IGF2BP2,
BTAF1, NEK7, FHIP1A, NAMPT, KPNA4, EMP1, AP2B1, CLINT1, HELZ, OSBPL9, UBE2E2, LAMB3, ANP32A, MARCHF6, DHX15, SMG7, PNN, JMJD1C, PAPOLA, CUL3, MTF2, TRA2A, DHX9, FAM13B, HDAC2

Decreased expression (100):
GAPDH, TMSB10, MT2A, FTL, HSP90B1, NDRG1, RPL35A, ACTG1, RPS6, SIPA1L3, PKM, POTEF, CCND1, RPL31, RPS8, HMGA1, IGFBP3, HSPA5, RAD51B, RPS19, LDHA, RPL23, RPL28, LOC112694756, RPL9,
RPLP1, AGAP1, BPTF, RHEX, ENO1, EEF2, S100A10, IMMP2L, EGFR, ZBTB20, RPS29, FLNA, TPT1, FLNB, P4HB, RPS14, MACROD2, RPL12, RPL37A, RPS16, RACK1, VDAC1, RPS11, GBE1, HSP90AA1,
RPL19, TTC3, SVIL, RPS23, CDCP1, RPS17, RPS10, RPLP2, RPL34, ENO2, RPS12, ITGA3, S100A6, TPI1, RPS5, PPDPF, EGR1, FNDC3B, RPL37, GOLGB1, RPL7A, PRELID2, RPS15, INTS6, DLC1,
RPL27, LRRFIP1, SEPTIN9, RPS25, RPL36, ATXN1, OSBPL10, RPL11, TUBB4B, LRBA, HM13, RPS24, GNB1, PAX8, WWOX, ZFHX3, FHIT, TPM4, AKAP9, S100A9, BBS9, ZSWIM6, RPS13, TIMP2, RPS20
